Set: Rosiglitazone-1800 mg/kg in Corn Oil-Rat-Skeletal muscle-5d
Species: Rattus norvegicus
Database: Enrichr library DrugMatrix
Set type: genes differentially expressed in rat or human cells and tissues after a compound
Resource: https://ntp.niehs.nih.gov/drugmatrix/

Up-regulated or higher (230):
Nob1, Nop53, Psmb3, Adamts1, Cd63, Btf3, Echs1, Cdk11bl1, Ubl3, Psmc4, Rex1bd, Clk4, Ctsf, Prdx1, Sorbs1, Hmga2, Nol3, Sesn1, Egln3, Txlnb, C17h6orf62-ps1, Herpud1, Sar1b, Ldhb, Bag2,
Acox1, Hprt1, Rnase4, Nap1l1, Clpx, Usp14, Mlycd, Trim63, Rps11, Nit1, Npm1, RGD1561181, Pecr, Kcna2, Lamp1, Psmd4, Rab11b, Tor1aip1, Nqo1, Zc3h15-ps3, Cep85, Emc3, Cox6a2, Rbis, Txnip,
Tpd52l1, LOC494529, Tns1, Psma5, Srsf5, Wbp1l, Psme4, Fabp4, Decr1, Mustn1, Fbxl3, Rps8, Maf1, Mrps35, Ivns1abp, Krcc1, Tmt1a, Rack1, Rpl10, Atosa, Brpf1, Aldh6a1, Ybx1, St3gal6, Ccdc28a,
Nrbp2, Cryab, Cidea, Rpl23, Mrpl9, Abra, Son, Zfp638, Ptp4a3, Pcmtd2, Rps19, Psma6, Nfe2l2, Nudt7, Pnrc1, Wbp2, Lmod2, Vmp1, Arl8b, Fgl2, Eif5, Tspan3, Ip6k1, Hibadh, Nnt,
Acadl, Gpx3, Glod5, Eif5b-ps1, Rpl32, Rps15, Cul3, Rpl12, Acaa2, Fxr2, Rbbp7, Ezh1, Acadm, Acsl4, Chkb, Cnppd1, Gstp1, Pdk4, Ypel3, Zfp36, Ctsl, Psmc2, Ppp1cb, Ece1, Bola1,
Rsl1d1, Sptbn1, Psma1, Ube2g1, Psmd3, Phb2, Gpihbp1, Sf3b2, Nlgn2, Fos, Cebpd, Wdr45, Btg2, Sfr1, Enc1, Pkig, Creg1, Use1, Phlda3, Nudt4, Gpnmb, Golga4, Selenop, Glul, Hectd1,
Bzw2, Prodh1, Pde4dip, Chac1, C1qbp, Churc1, Psma4, Cdv3l1, Irf2bpl, Psmb7, Acat1, Tubb4b, Pmpca, Nploc4, Pik3ip1, Slc25a33, Slc7a6, Sod1, Kank1, Pitrm1, Ddit4l, Tcp11l2, Sdcbp, Tob2, Oser1,
Txn1, Selenbp1, Arrdc2, Eif4ebp1, Rbm39, Hbp1, Auh, Hspa8, Bcap31, Ube2b, Klf15, Psmc1, Tcp1, Hadhb, Sult1a1, Mrpl41, Igfbp3, Nomo1, LOC100910973, Ivd, Emc10, Ankmy2, Anp32e, Zfp36l2, Pnpla2,
Cd36, Vezt, Cavin3, Psmb4, Snx2, Klf9, Spsb1, Cops2, Osgin1, Nek7, Bri3, Retreg1, Zwint, Bag3, Depp1, Rpl10a, Tmem82, Tprg1l, Ltap1, Plpbp, Rps20, Psmd2, Pdk2, Cpt1b, Rpl6,
Rps6, Cops4, Ppm1b, Abcf2, Cpd

Down-regulated or lower (370):
Abi3bp Acta1 Acta2 Actn2 Actn3 Adsl Agl Ahdc1 Akr1a1 Akr1b1 Akt1 Akt2 Alkbh3 Ampd1 Anapc5 Ankrd9 Anxa1 Aoc3 Ap1s2 Apln Apoo Arf4 Arid2 Arl6ip5 Atp1b1
Atp1b3 Atp5f1a Atp5f1c Atp5f1d Atp5mc1 Atp5mc3 Atp5mf Atp5pb Atp5po Babam2 Banf1 Bckdhb Bckdk Bin1 Bnip1 Bola3 Bpgm Bpnt1 Bsg Btbd1 Bzw1 C20h6orf136 Ca3 Cacna1s Cacna2d1
Cacnb1 Cacng1 Calm2 Calm3 Camk2b Capn3 Casq1 Cav1 Cav3 Ccdc80 Ccng1 Ccr5 Cd1d1 Cdh13 Cdip1 Cdkn1c Cept1 Cert1 Cfl1 Chchd3 Chordc1 Cisd1 Ckm Cmss1 Coa5
Col14a1 Col1a1 Col5a1 Col5a3 Col6a1 Col6a3 Cops9 Coq10a Coq3 Coq7 Cox10 Cox14 Cox19 Cox5a Cox7b Cox8b Cpa1 Crat Cxcl12 Cxxc5 Cycs Dab2ip Dffa Dhrs11 Dhrs7c
Dlat Dnajc15 Dnpep Dscc1 Dusp3 Dusp7 Dynll1 Dynlt3 Dyrk2 Eef1g Eef2 Egln1 Ehd2 Eif4g2 Eln Epo Fam53a Fam89b Fam98a Fbxw5 Fem1b Fh Fhl1 Fitm1 Flna
Fmc1 Fth1 Fuom G0s2 Gadd45gip1 Gamt Gdf1 Gpc1 Grhpr Hacd1 Hcfc1r1 Hhatl Hikeshi Hmgn3 Hopx Hrc Hspa5 Hspb6 Htra1 Idh3a Idh3g Igfbp5 Immt Iqsec2 Isca1
Itgb1bp2 Jtb Kat2b Klc1 Kmt5a Lamtor1 Ldb3 Ldha Ldhal1 Lgals1 Lmcd1 LOC100125365 LOC685548 LOC690109 Lsm12 Ltbp4 Luc7l2 Lypla2 Macrod1 Maf Manba Map2k1 Mapk6 Marcks Mbd3
Mdh1 Mdh2 Me1 Mfap5 Mfn2 Micos10 Mims1 Mknk1 Mlip Mob4 Mogs Mpc1 Mpst Mrpl11 Mrpl15 Mrpl16 Mrpl18 Mrpl27 Mrpl42 Mrpl45 Mrps12 Mrps14 Mrps16 Msrb1 Mtch2
Myadm Mybpc1 Mybpc2 Mybph Myf6 Myh9 Myl11 Mylk2 Myot Nap1l4 Ndufa10l1 Ndufa3 Ndufa5 Ndufaf8 Ndufb10 Ndufb11 Ndufb5 Ndufb7 Ndufb8 Ndufs2 Ndufs7 Ndufv2 Nexn Nid2 Nme2
Nrep Ntmt1 Obscn Ola1 Ostf1 Park7 Pccb Pcna Pcolce Pdlim1 Pdlim3 Per1 Pfdn1 Pfkfb1 Pfkm Pgk1 Pgm1 Pgp Phkg1 Phospho1 Phpt1 Plcd1 Plcd4 Plpp7 Pmp22
Popdc1 Popdc2 Postn Ppa1 Ppp1r1a Ppp1r3c Ppp3ca Ppp3r1 Prdx2 Prkar2a Prph Prxl2b Psme2 Ptpa Raly Rangrf Rarres2 Rcn3 Rgs5 Rhoc Rnf217 Rnf7 Rnpep Rps6kb1 Rrad
Rtl8a Rtn2 Rxrg S100a16 S100a4 Samm50 Scn1b Sdhb Sdhd Selenof Selenow Serbp1 Sert1 Sgta Sh2b1 Sh3bgr Six1 Slc16a3 Slc25a3 Slc25a4 Slc37a4 Slc4a1ap Smad5 Smarcd3 Smpd1
Smtnl2 Snrnp27 Snrpb Snw1 Sod2 Sparc Spop Ssr2 Stac3 Stbd1 Stmn1 Stradb Suclg1 Tagln Tagln2 Tbca Tfrc Thap12 Thap3 Thap4 Tigar Timm10 Timm17a Timm21 Timm23
Tjap1 Tle5 Tmed9 Tmem109 Tmem11 Tmem126a Tmem134 Tmem147 Tmem38a Tmem50b Tmem65 Tmod4 Tnks2 Tnni2 Tomm22 Tpcn1 Tpm1 Tpm2 Tpm4 Tpp1 Tppp3 Tpt1 Trak1 Trak2 Trim35
Trim72 Tsc22d4 Ttc19 Tubb5 Ube2f Ugp2 Uqcc2 Uqcrh Vash2 Vdac3 Vegfa Vim Wdr1 Wdr83os Wsb2 Xirp1 Ywhag Zfand6 Zfhx4 Zmat2
